Organism: Homo sapiens
Source: Harmonizome dataset CM4AI KOLF21J CRISPRi Gene Perturbation Atlas
Set type: gene perturbation
Association: gene-gene perturbation associations by differential expression of gene A following perturbation of gene B
Measurement: gene expression by RNA-seq

Increased expression (215):
C10orf53, SAMD5, CHRNA6, EGR2, HTR1A, ABCB11, HGD, SAMD15, AZGP1, MR1, GDF6, CXCL2, C9orf57, TDRD9, POU2F3, OR2AJ1, TRPM8, SLC28A2, GDPD4, PRSS38, POM121L2, CLIP4, AKR7A3, CIMAP2, PDE6C,
STRC, ZNF705D, CD79A, TMEM235, ZNF556, ABCG5, CYP3A4, NCKAP1L, DYNAP, IZUMO4, CYP4F12, ATP13A5, UMODL1, CRH, ASB9, OR2B11, ZAP70, CLEC14A, KLB, MYO1G, OXT, PROC, LRRC61, OR5V1, COXFA4L2,
S100A5, OCSTAMP, TTLL8, TRIM74, MYOM3, ADGRE3, BSND, SLC46A3, AWAT1, LIPH, CTRC, CACNG2, SLC26A9, KCNT1, VWA5B2, VTN, INSRR, NPFF, DNAJC5G, DNASE1L2, RAX, MS4A13, CYP26C1, PAX4, PAX3,
GPR85, FRK, SKOR2, FAM3D, SH2D6, PABPC1L2B, TM4SF20, SYCP1, CAPNS2, IL6, NAPSA, KCNU1, GOLGA8T, NRSN1, EXOC1L, IFITM5, HUS1B, NPFFR1, GLT1D1, ADAM2, WFDC8, EMX2, LCN1, PTGIR, KRT222,
POF1B, EDN2, ZNF703, LOC124903372, PNMA6F, PTPN20, BHLHA15, C22orf31, SMPD1, CNR2, CPN2, IL25, TYR, NOTCH4, NKX6-2, EFCC1, RBBP8NL, NOBOX, OTOP2, PRSS33, TG, CIMIP4, RBMXL3, H3C13, KCNK2,
PPP1R3A, EIF2S3B, ERVW-1, BANF2, CES4A, GPD1, DBH, ISLR2, PRG2, MMRN1, HAO2, ALDOB, ACTR3C, SCIN, YIPF7, FAM9C, GREM1, HTD2, NAT16, GNA15, CCL27, HGFAC, CFAP276, KASH5, HSPB9,
TSPAN32, SLFN12L, CFAP119, APOL1, CLCA4, STEAP4, CHRM4, NUTM2A, NUTM2B, FAM209B, TMEM238, PHKG2, CXCL14, HSH2D, PCDHA13, CKB, FYTTD1, ELAVL1, ABCC6, SWT1, ZBTB42, SLC26A5, ADAM22, ZC3H14, TRIP13,
GALR1, ACAD8, STX19, CAMK1G, INHBA, ZNF841, KCNK5, FMO4, COPS4, CCDC18, LARP6, MTOR, MERTK, WDR73, MCCC2, VSTM4, LYSMD4, KCTD6, RAPSN, SFXN2, FBXO44, RRAGB, SNX7, SMARCA5, LDHA,
ZNF100, HARS2, C1QL1, INTS8, UCHL3, IER3, NPIPA1, RHOD, OXR1, SOAT1, ACSL3, MEAF6, SLC44A1, REPS1, PPP2R3B

Decreased expression (98):
FADS6, FSD2, CRHR1, RASGRF1, ZNF446, TBX10, TTLL9, EIF3CL, SDSL, ARHGDIB, MAFF, FGF23, KCNJ8, LILRB3, B3GNT8, SFTPD, DDX4, APOBEC3H, H4C12, IQCN, TSPAN16, TTC29, FAM163A, TRPC7, EXTL1,
LYPD5, GOLGA8N, MAPK11, ZNF230, FAM43A, ANPEP, KCNJ13, LCN15, OAF, ACTL6B, TDRD12, SPNS2, SREBF1, ROMO1, FAM234A, KCNAB3, DUSP1, JMJD4, MYL6, CREBZF, SSR1, MDM4, IK, DOP1B, C11orf52,
GPATCH4, JUNB, CDC7, ABCD1, SQSTM1, GCC2, TLL1, CD44, PSMB10, C1orf54, PPM1K, ZSCAN31, PKD2, CA1, CCDC80, ASF1A, SEMA4D, ASL, CCDC163, ZBTB2, METTL22, H1-5, RTEL1, SNX17, NCAN,
MYO18B, PRMT1, CEACAM1, LTBP1, GALNT16, SREK1IP1, FAM216A, PPP4R4, ENTPD4, NCKIPSD, KCTD8, TRMT5, ARFGAP2, STRIP2, PIK3R5, TZMP1, EVI5L, SEPTIN5, SCARB2, TNK1, LINGO2, KIAA1958, LARP4

Gene list: ZFAND2A
zinc finger, AN1-type domain 2A.  (NCBI Entrez Gene Database, 90637)
